Organism: Homo sapiens
Source: CM4AI KOLF21J CRISPRi Gene Perturbation Atlas, Harmonizome

Up-regulated genes (216):
AADACL4, AANAT, ABCD2, ACAN, ACSM5, ADAD2, ADAM29, ADAM7, AGBL4, AGTR1, ALDH3B1, AMPD2, ANGPTL6, ANKRD62, APOBEC3A, AQP7, ARHGDIB, ATP10B, AVPR1A, AVPR2, BSND, C5AR2, C9orf152, CA7, CACNG2,
CCDC57, CCN6, CDH5, CDKN1C, CEBPZ, CEMP1, CERK, CETP, CFAP65, CHRNA4, CITED1, CLDN9, COCH, COL14A1, COL6A5, CRIP1, CRYL1, CTAGE9, CTRB1, CTXND1, CXCL2, CYP4F8, DHH, DLD, DOC2B,
DUSP8, DYM, EDN2, EIF4G1, ELOA2, EPHB3, ERVFRD-1, ESRP2, EVA1A, EXOSC9, FAM180A, FAM209A, FBP1, FNDC9, FOXJ1, FRMD7, GAPVD1, GAS2L2, GH2, GNA14, GNAT2, GNAT3, GOLGA6L10, GPLD1, GPRC5A,
GREP1, GRHL2, H3-7, H4C12, HBD, HLA-DQA1, HORMAD1, HSP90AB1, IFT52, IHH, IL2RB, IL31RA, IL4, ING4, IQANK1, IRX5, ISL1, ITGB3, ITGBL1, ITPKA, KATNIP, KCTD4, KISS1R, KLHL24, KLRK1,
KRT20, LDHD, LIME1, LRRC63, LRRC71, LRRD1, LRRN4CL, LY6G5C, LYPD5, LYZ, MAMLD1, MEPE, MMP10, MPP4, MYCBPAP, MYO7B, NAA11, NANOS2, NDST4, NIPBL, NPB, NPIPA3, NTHL1, NTRK2, NTSR2,
NUP54, NUPR1, NUTM2A, OLFM4, OPALIN, OPN4, OR14A2, OR2D3, OR2J3, OR52N2, OR56B1, OVOL1, P2RX3, PCDHB11, PDCD1LG2, PDE6H, PGA3, PGAM2, PGM1, PIGH, PIN4, PIRT, PITX2, PIWIL3, PLA2G10,
PLXNB2, POLR1H, POU3F1, PRB4, PRF1, PRG4, PRR22, PRSS21, PRSS22, PSCA, PSMG4, PSORS1C2, PTGS1, PTPRH, PVALEF, RANBP3L, RASAL3, RGCC, RHAG, RHOJ, SEMA3C, SERPINB3, SHC4, SHISA8, SIGLEC15,
SLC35G6, SLC37A2, SLC47A2, SLC52A1, SLC5A9, SLC6A4, SLX1A, SMPD1, SMYD1, SORD, SPACA7, SPATA46, SPINT4, SPNS2, SPRR1B, SPRR2E, SQOR, ST6GALNAC2, STAR, TAS1R2, TBC1D3L, THYN1, TIGIT, TMEM273, TMPRSS11E,
TNKS2, TRIM15, TRPC6, TSHZ1, TTC21B, TYR, UAP1, UBA7, USH1G, VXN, WFDC8, ZC3H3, ZKSCAN8, ZNF648, ZNF738, ZNF836

Silenced gene: TRAF5
